Gene list: BRD-K63061929
Species: Homo sapiens
Database: Harmonizome dataset LINCS L1000 CMAP Chemical Perturbation Consensus Signatures
Set type: small molecule perturbation
Association: gene-small molecule associations by differential expression of gene following small molecule perturbation
Measurement: gene expression by L1000 assay

Increased expression (55):
SLC35B1 VDAC1 MCOLN1 ZNF365 PKIA CLCA4 KBTBD4 MT2A CDC42 RABIF MAP4K4 HSPA8 SYNE3 SH3BP5 DHX32 DUSP3 TRH ELP1 IL11RA KAZN ANXA2 NDRG4 GABRP CEACAM7 PSMC1
PAK3 NOCT KLK13 EDEM1 SLC4A1AP PKP1 RPS5 DARS2 TAS2R3 AAR2 CYP4B1 ITGA2 MAMLD1 MAPKAPK3 TMEM131L DAP3 GLO1 TDRD7 TMPRSS11D PAMR1 DSG3 IGSF1 ATMIN NELFE CSRP1
TEX10 UBASH3A MFSD1 CAMK2N1 KIFAP3

Decreased expression (86):
- ENOSF1 (enolase superfamily member 1)
- PFKL (phosphofructokinase, liver type)
- POFUT2 (protein O-fucosyltransferase 2)
- ZNF814 (zinc finger protein 814)
- CYP2R1 (cytochrome P450 family 2 subfamily R member 1)
- SBSPON (somatomedin B and thrombospondin type 1 domain containing)
- JMJD6 (jumonji domain containing 6, arginine demethylase and lysine hydroxylase)
- SSTR2 (somatostatin receptor 2)
- FAM13C (family with sequence similarity 13 member C)
- ALDOA (aldolase, fructose-bisphosphate A)
- TNN (tenascin N)
- CACNA1B (calcium voltage-gated channel subunit alpha1 B)
- TIMM9 (translocase of inner mitochondrial membrane 9)
- HAVCR1 (hepatitis A virus cellular receptor 1)
- FBXO22 (F-box protein 22)
- SPTLC3 (serine palmitoyltransferase long chain base subunit 3)
- CRYBB2P1 (crystallin beta B2 pseudogene 1)
- ZNF460 (zinc finger protein 460)
- INPP5B (inositol polyphosphate-5-phosphatase B)
- SLC22A3 (solute carrier family 22 member 3)
- OR2J2 (olfactory receptor family 2 subfamily J member 2)
- HTN1 (histatin 1)
- IKZF4 (IKAROS family zinc finger 4)
- GRAP (GRB2 related adaptor protein)
- PPIEL (peptidylprolyl isomerase E like (pseudogene))
- POMZP3 (POM121 and ZP3 fusion)
- GGCT (gamma-glutamylcyclotransferase)
- KNL1 (kinetochore scaffold 1)
- CNGB1 (cyclic nucleotide gated channel subunit beta 1)
- H2BC13 (H2B clustered histone 13)
- EXOC6B (exocyst complex component 6B)
- GIPR (gastric inhibitory polypeptide receptor)
- TPCN1 (two pore segment channel 1)
- FBXO4 (F-box protein 4)
- CISD1 (CDGSH iron sulfur domain 1)
- SPTA1 (spectrin alpha, erythrocytic 1)
- EPHA3 (EPH receptor A3)
- TTTY15 (testis expressed transcript, Y-linked 15)
- SLC7A7 (solute carrier family 7 member 7)
- KRT35 (keratin 35)
- TAS2R10 (taste 2 receptor member 10)
- TOX3 (TOX high mobility group box family member 3)
- KCNH2 (potassium voltage-gated channel subfamily H member 2)
- YEATS2 (YEATS domain containing 2)
- CACNB2 (calcium voltage-gated channel auxiliary subunit beta 2)
- GLB1L2 (galactosidase beta 1 like 2)
- PTH (parathyroid hormone)
- PWP2 (PWP2 small subunit processome component)
- SCTR (secretin receptor)
- GATAD1 (GATA zinc finger domain containing 1)
- MRGBP (MRG domain binding protein)
- CDH9 (cadherin 9)
- NFE2 (nuclear factor, erythroid 2)
- TRPM2 (transient receptor potential cation channel subfamily M member 2)
- ALDH8A1 (aldehyde dehydrogenase 8 family member A1)
- STAG3 (STAG3 cohesin complex component)
- ARHGEF26 (Rho guanine nucleotide exchange factor 26)
- BAD (BCL2 associated agonist of cell death)
- POGLUT2 (protein O-glucosyltransferase 2)
- TRAF2 (TNF receptor associated factor 2)
- OR7C1 (olfactory receptor family 7 subfamily C member 1)
- ATP13A3 (ATPase 13A3)
- VEGFB (vascular endothelial growth factor B)
- SETD1A (SET domain containing 1A, histone lysine methyltransferase)
- PLA2G12A (phospholipase A2 group XIIA)
- SNHG20 (small nucleolar RNA host gene 20)
- PTTG2 (pituitary tumor-transforming 2)
- PLCB3 (phospholipase C beta 3)
- CD84 (CD84 molecule)
- IL21R (interleukin 21 receptor)
- KCNJ6 (potassium inwardly rectifying channel subfamily J member 6)
- IL17A (interleukin 17A)
- AMELX (amelogenin X-linked)
- NF1 (neurofibromin 1)
- RHD (Rh blood group D antigen)
- TCF4 (transcription factor 4)
- OR1G1 (olfactory receptor family 1 subfamily G member 1)
- ZNF780B (zinc finger protein 780B)
- GARRE1 (granule associated Rac and RHOG effector 1)
- GIP (gastric inhibitory polypeptide)
- RARS2 (arginyl-tRNA synthetase 2, mitochondrial)
- ASCL2 (achaete-scute family bHLH transcription factor 2)
- ACOX3 (acyl-CoA oxidase 3, pristanoyl)
- DDO (D-aspartate oxidase)
- RAD21L1 (RAD21 cohesin complex component like 1)
- S1PR2 (sphingosine-1-phosphate receptor 2)
